Organism: Homo sapiens
Source: Enrichr library LINCS L1000 Chem Pert
Set type: genes differentially expressed after treatment with a drug or compound
Resource: https://clue.io/

Up-regulated or higher (127):
ABCA3, ADAMTS7, ADCY9, ALDH1A3, ALG12, ANKRD34C, APOE, ARFGAP1, ARG2, ATP2B2, ATP2B3, BCL6, BTBD7, BZW1, C2orf72, CA4, CACNB2, CAPG, CCDC91, CCKBR, CCND3, CDC45, CHCHD7, CHGA, CIAO3,
CLCN4, CNOT3, CNOT8, COPS8, COX7A2, CTC1, CYP51A1, DAG1, DBI, DECR2, DLGAP2, DNAL4, DSN1, EFCAB11, EHD4, EID1, ENDOU, ENTREP3, EPAS1, FAM53B, FBXL12, FBXL6, FOSL2, GINS2, GJB3,
GRIK1, GUCY1B2, GYS1, HDAC6, HNRNPA3, HSPG2, IDH3A, IFI44L, IFNA14, IFT74, IFT81, IGFBP1, IL22RA1, IL27RA, ISOC1, ITCH, ITGA2B, ITGBL1, ITPR1, JMJD7, KCNJ12, KIAA0509, KIF5C, KRT5, LAMP2,
LDAH, LSM14A, LYRM9, MARS1, MAT2A, MELK, NABP2, NCR3, NKAPD1, NOTCH1, NOTCH2, NPTN, NPY, NR0B1, NRF1, NRSN2, NRTN, NRXN2, P2RY2, PACC1, PAGR1, PARD3, PDE4DIP, PHC1, PKLR,
PPP1CA, PRAMEF11, PRKCI, PTPRC, RAB3GAP2, SLC17A7, SLC27A3, SUV39H1, SYNRG, TAF4, TAOK1, TCF12, TCF20, TCP11L1, TJAP1, TLCD3A, TMEM94, TMEM97, WASHC3, WASHC4, WFDC8, XRCC4, ZBTB24, ZCCHC24, ZNF407,
ZZEF1, ZZZ3

Down-regulated or lower (89):
- ADAMTS12 (ADAM metallopeptidase with thrombospondin type 1 motif 12)
- ALDH6A1 (aldehyde dehydrogenase 6 family member A1)
- AMOT (angiomotin)
- ANXA11 (annexin A11)
- ANXA2P3 (annexin A2 pseudogene 3)
- AP1M2 (adaptor related protein complex 1 subunit mu 2)
- AP3D1 (adaptor related protein complex 3 subunit delta 1)
- APEX1 (apurinic/apyrimidinic endodeoxyribonuclease 1)
- AQP1 (aquaporin 1 (Colton blood group))
- ARHGAP25 (Rho GTPase activating protein 25)
- ARHGAP28 (Rho GTPase activating protein 28)
- ARID5B (AT-rich interaction domain 5B)
- ATXN7L1 (ataxin 7 like 1)
- BCR (BCR activator of RhoGEF and GTPase)
- BIN1 (bridging integrator 1)
- BMP2K (BMP2 inducible kinase)
- BTC (betacellulin)
- CAPRIN2 (caprin family member 2)
- CAPZB (capping actin protein of muscle Z-line subunit beta)
- CARMIL1 (capping protein regulator and myosin 1 linker 1)
- CCL5 (C-C motif chemokine ligand 5)
- CD28 (CD28 molecule)
- CD40 (CD40 molecule)
- CHMP1B (charged multivesicular body protein 1B)
- CHUK (component of inhibitor of nuclear factor kappa B kinase complex)
- CLDN7 (claudin 7)
- CNPY2 (canopy FGF signaling regulator 2)
- COL19A1 (collagen type XIX alpha 1 chain)
- CRHR2 (corticotropin releasing hormone receptor 2)
- CUL9 (cullin 9)
- CXCR4 (C-X-C motif chemokine receptor 4)
- CYB5R4 (cytochrome b5 reductase 4)
- CYFIP2 (cytoplasmic FMR1 interacting protein 2)
- CYP1A1 (cytochrome P450 family 1 subfamily A member 1)
- CYP3A43 (cytochrome P450 family 3 subfamily A member 43)
- CYP3A7 (cytochrome P450 family 3 subfamily A member 7)
- CYTL1 (cytokine like 1)
- DEPDC1 (DEP domain containing 1)
- DKC1 (dyskerin pseudouridine synthase 1)
- DNASE1L1 (deoxyribonuclease 1 like 1)
- DRAM1 (DNA damage regulated autophagy modulator 1)
- DTL (denticleless E3 ubiquitin protein ligase adapter)
- DUSP3 (dual specificity phosphatase 3)
- EBAG9 (estrogen receptor binding site associated antigen 9)
- EDA (ectodysplasin A)
- EHMT1 (euchromatic histone lysine methyltransferase 1)
- EIF4EBP1 (eukaryotic translation initiation factor 4E binding protein 1)
- EML3 (EMAP like 3)
- ERAP1 (endoplasmic reticulum aminopeptidase 1)
- EVX1 (even-skipped homeobox 1)
- EXO5 (exonuclease 5)
- FAM120A (family with sequence similarity 120 member A)
- GAPDH (glyceraldehyde-3-phosphate dehydrogenase)
- GAS2 (growth arrest specific 2)
- GDI2 (GDP dissociation inhibitor 2)
- GET1 (guided entry of tail-anchored proteins factor 1)
- GGA1 (golgi associated, gamma adaptin ear containing, ARF binding protein 1)
- GRB10 (growth factor receptor bound protein 10)
- GTF2H5 (general transcription factor IIH subunit 5)
- H1-6 (H1.6 linker histone, cluster member)
- HEG1 (heart development protein with EGF like domains 1)
- HINT1 (histidine triad nucleotide binding protein 1)
- HLA-DMA (major histocompatibility complex, class II, DM alpha)
- HMGN4 (high mobility group nucleosomal binding domain 4)
- IKBKE (inhibitor of nuclear factor kappa B kinase subunit epsilon)
- JADE2 (jade family PHD finger 2)
- KLHL21 (kelch like family member 21)
- MAPKAPK2 (MAPK activated protein kinase 2)
- NUS1P3 (NUS1 pseudogene 3)
- NUSAP1 (nucleolar and spindle associated protein 1)
- OXCT1 (3-oxoacid CoA-transferase 1)
- PHKG2 (phosphorylase kinase catalytic subunit gamma 2)
- PRDX6 (peroxiredoxin 6)
- PSME2 (proteasome activator subunit 2)
- PTK2B (protein tyrosine kinase 2 beta)
- PTPN1 (protein tyrosine phosphatase non-receptor type 1)
- RAC2 (Rac family small GTPase 2)
- RAD9A (RAD9 checkpoint clamp component A)
- RECK (reversion inducing cysteine rich protein with kazal motifs)
- SFN (stratifin)
- SH3BP5 (SH3 domain binding protein 5)
- SMNDC1 (survival motor neuron domain containing 1)
- STAT5B (signal transducer and activator of transcription 5B)
- TATDN2 (TatD DNase domain containing 2)
- TP53BP1 (tumor protein p53 binding protein 1)
- TXNL4B (thioredoxin like 4B)
- ZC2HC1C (zinc finger C2HC-type containing 1C)
- ZMYM2 (zinc finger MYM-type containing 2)
- ZNF862 (zinc finger protein 862)

Gene list: CPC009 HA1E 6H-BRD-K19724398-10.0
